Gene set: CPC015 MCF7 6H-tubaic acid-10.0
Species: Homo sapiens
Database: Enrichr library LINCS L1000 Chem Pert
Set type: genes differentially expressed after treatment with a drug or compound
Resource: https://clue.io/

Up-regulated or higher (31):
ABR ANXA2P1 CEP68 CFAP68 CUL4B DTX2 GSAP HAX1 HUS1 ID3 ID4 IGF2R IGFALS KCNMA1 L1CAM LOX MBD3 NR2E3 OGT PHC1 PIP4K2A PPP2R2D PRPF4 PVALB PVR
PWP1 TAPBPL TBC1D9B TOX4 USP22 ZNF329

Down-regulated or lower (7):
- ABCA4 (ATP binding cassette subfamily A member 4)
- ARRB2 (arrestin beta 2)
- ATXN7L1 (ataxin 7 like 1)
- CAV1 (caveolin 1)
- CENPM (centromere protein M)
- FOXG1 (forkhead box G1)
- PFKL (phosphofructokinase, liver type)
